# SMG7 (DataSet_04_075)

Organism: Homo sapiens
Source: KnockTF
Method: differential expression after knockdown or knockout of a transcription factor or cofactor; direction is not given

Most changed genes, in the source's order (500):
SVIL, FAM153A, CCNI2, KIF25, CHRM3, TMEM132B, TRIM50, RNF135, COL16A1, TNS3, GJB7, LOC100240735, CFAP157, SLC26A9, ALOXE3, RAPGEF4, COL10A1, DISP1, CPM, LPO, ANTXRL, LSP1, ZFHX3, CRIM1, PIGY,
BCL11A, HORMAD1, C9orf153, FAM182A, RNF112, IL12RB1, ETV7, FST, IQCF3, PGC, FAM149A, NTRK3, XDH, HK3, CDYL2, PKD1L1, MAGED4B, F3, BACE2, PCBP3, FRG2B, TLR1, LENEP, GNA15, MMP23B,
FRMD4B, EXD1, ASPHD2, MDFIC, ZNF365, SP7, MBP, PCDHGA11, EBI3, FBP2, TSSK4, CD79A, NRN1, CCK, CDH1, SLC9A7, NRP1, RUNDC3A, MSI1, GARIN1B, KCNE4, CD200R1, FBXW12, GSDMA, LINC02908,
RARRES2, GDAP1L1, TGFB2, TICAM2, TMEM221, ABCA10, CNGB1, KLF2, SLC2A6, LGI3, UGT2B7, HAPLN4, OR2L2, LEFTY1, MX1, SLC45A2, ITGA3, ATP13A4, GNAT2, DOCK10, POM121L2, H3C7, DPPA2, FBLN2, FBN3,
PROX1, PLXDC2, ADAMTS7, EPHA2, ADAM29, CLVS1, ZNF470, TNF, LOC100288123, KLHL25, CYP19A1, MYL11, CACNA2D4, POU5F1, LOC440028, IL17D, SUN3, SUGT1P3, ENPP2, SLC14A1, TMEM163, C1orf141, IL2RB, KRT222, PRKCE,
OR52A1, NEBL, HAVCR2, KIF1A, CACNA1G, SLC6A2, VWF, CPN1, CRISPLD1, SACK1C, BEST3, STARD13, GLT1D1, ABI3BP, TDRD9, ENPP6, DNAAF8, ANKK1, CELP, MAGEB18, IGFL4, TLR9, C1orf210, ADRA2B, NAV2,
MIA, BEX3, MLC1, APC2, TRAPPC5, PKD2L2, GATA5, PRR7, UCN2, TSSK6, SSH3, TAS2R60, MASP2, IGSF9B, COMP, ARTN, XAF1, PNLDC1, NAALADL2, CACNB4, ASCL2, SLIT1, MAPK10, H2BW2, CLDN6,
PPP1R3A, GNAL, H2BC1, NPAS2, CAMK1D, AQP7, NGEF, FSIP1, ZBTB8A, LAMA2, ATP6V1C2, TCF24, GAS7, BEST2, KCNQ1, HAL, CETP, KLF8, KCNA7, CASP14, ACADL, GBP1, TBX4, GDF1, ENAM,
SNAP25, CHIT1, ADAD2, DDIT4L, GSDMC, ROBO4, ASZ1, SLC34A2, ACAN, F2RL2, HS6ST2, LRRTM4, LOC100128398, OR2T12, PXT1, NLRP10, ZNF829, TNFRSF4, NKAPL, FER1L6, TNFRSF25, CORT, KIR2DL3, FAM153CP, SLC6A12,
PLXNA2, PLCZ1, ATP1A2, CLEC18C, DPEP1, GTF2A1L, TNNC2, PYY, DUOXA1, PGLYRP3, CTSO, APOC4, SLFN11, RNF125, SDS, OTOA, EVPL, FSTL5, TAS2R46, TFPI2, GRIN1, SYS1-DBNDD2, ABCC6P2, HAS1, HPN,
HHLA2, TREM1, WDFY4, GUCY2D, SEC14L4, NR5A1, MYO10, CCNB3, DDX4, CTLA4, ROBO1, ARMCX4, ZNF568, DNAAF19, MSR1, CADPS2, NCF2, IFITM4P, KCNN2, FRMD3, PRRG2, FCN3, ZNF414, LY6G5C, MDGA1,
NR4A3, RNF113B, TEKT5, PROK2, UNC5C, CC2D2B, PCDHGA1, CRIP1, HPGDS, APOA2, TSPAN18, PDE9A, RTN4R, KCNK2, GZMM, LRGUK, KRT17, SEC16B, BHLHA15, CROCCP3, LIM2, CNGA4, FHIP1A, FGR, MMP25,
SEMA3C, FAT2, BRS3, RSPH6A, EGR2, CDH15, PRDM12, TRPM1, CYP2C9, BMPR1B, NUP210L, PLEKHA6, IGFBP3, PLCH2, SH3RF1, SLC30A2, PLA2G4D, OLFML2B, CLDN19, EN2, SPMIP6, ZNF610, CXXC4, ZNF804A, GOLT1A,
NLRP6, SCUBE2, GPR88, FOXE3, PLA2G2C, SBK1, FZD9, TCEAL3, CASP4, ZNF334, UGT2B11, SCRT1, PCDHB16, FLJ30679, SNORA22, SPATA18, MATN2, HEG1, MYO1H, CYP4X1, CPA2, LMCD1, ALX1, MMP1, ETNK2,
NRCAM, SEMA3G, NKAIN1, STK33, ELSPBP1, SH3PXD2B, DTX3, CRB3, ACSM2B, CELSR1, PON3, GBP3, SYT14, RGMB, ZNF98, GPR20, LYPD4, CIMAP1D, NINL, AIFM3, RAB25, CKAP4, MAGED4, SPMIP5, FBXO16,
LY6G6F, MLLT3, NOTCH3, KCNMB4, TMPRSS11B, PSD3, SLC4A3, FZD3, IL34, STMN4, EPHA8, VASH1, SGCG, SLC6A4, RGSL1, NKD1, CBLC, LRRTM2, ATP6V0D2, AFAP1L1, DENND2D, PGAM2, ANKRD2, GOLGA6C, BTNL3,
KRT9, MUC13, KCND2, OR51M1, TSSK2, KIF4B, KIR3DL2, SRCIN1, DEMA1, ULK2, ENTPD8, SGCE, H2AC4, NID2, LOC100134368, FMN1, NICOL1, AKAP3, PLVAP, GATA6, LRRN3, LOC100130950, HBQ1, RIMS4, FA2H,
SIPA1L2, EPO, RNF144B, ST18, FCER1G, CFAP184, ASPHD1, SAMD9L, SCN5A, ODAD3, PCDHGA8, LY86-AS1, ACE2, CALCRL, MAML3, ARHGAP10, TMEM40, KLHL4, SIGLEC9, ALPK3, PADI1, ACTA1, CHST15, PLA2G4C, TSPAN32,
PTPN14, TGIF2LX, NCF1, SCRT2, PCP2, NEK11, FEV, HAP1, SERINC4, FCGR1BP, HOMER2, VWA3B, LENG9, ZNF540, IL17B, BATF, RASAL1, RIBC1, PPIL6, COL6A6, TRIM61, OAS1, MASP1, TMTC1, LRFN4,
SCN4A, SDC2, PRTN3, ATP4A, HECW2, ITPR2, DLEC1, VCAN, ANO2, COL23A1, HES2, APBB1IP, CEBPE, SEMA6A, SEPTIN3, ZNF516, GPR50, COBL, LIPA, P2RX3, TPO, TSHZ3, GJA3, RAB9B, SPDEF
